Gene list: Norethindrone-75 mg/kg in Corn Oil-Rat-Liver-1d
Species: Rattus norvegicus
Database: Enrichr library DrugMatrix
Set type: genes differentially expressed in rat or human cells and tissues after a compound
Resource: https://ntp.niehs.nih.gov/drugmatrix/

Up-regulated or higher (243):
Tnfrsf9 Ndufb7 Ccdc47 Dgat2 Fkbp1a Degs1 Ier2 Ywhah Grhpr Mrfap1 Pdia5 Nr0b2 Cox18 Cyp3a23-3a1 Mgat1 Cxxc5 F5 Vegfa Hspe1 Pawr Slc5a1 Akr1a1 Snrnp25 Ankrd13c Pemt
Apoa1 Dnajc12 Mrps35 Clu Psmd2 Cfi Tmpo C3 Mrps12 Nsun2 Pcbp1 Rpsa Ammecr1l Hmgn1 S100g Maob Sptbn1 Cited4 Hspa8 Calm3 Rpl12 Rpl10 Rheb Agt As3mt
Rpl29 Bsg Yars1 Ptpn11 Prps1 Stmn1 Rps15 Icam1 Dlat Rnf10 Ubqln1 Atp5f1d Mgmt Kifc1 Smpd1 Eif3h Osgin1 Asgr2 Ranbp1 Cdk1 Tgoln2 Rpl23 Rybp Luc7l2 Apoa2
Arrdc2 Cnn3 Sult2a1 Myh9 Bri3 Mif Hadh Gc Pdia4 Psmb7 Sdcbp Swi5 Mphosph8 Pnpla2 Cops4 Ola1 Cd63 Nipsnap3a Azgp1 Sephs1 Fth1 Slc27a2 Isyna1 Serpina3n Dusp3
Eif5 LOC685548 Pgam1 Gclm RT1-Da Tsku Cyp2e1 Tcp1 Reep6 Nudt4 Plpp2 Cxcl12 Ran Gars1 Ldlr Rps8 Rps6 Adh1c Scp2 Adtrp Marchf6 Slc37a4 Rpl39 Akr1d1 C17h6orf62-ps1
Rps19 Fabp2 C1qa Zeb1 Tmem41a Ei24 Lamtor2 Clta Inmt Lmcd1 Lcat Rpl10a Eef1b2 UGT1A6 Mogs RGD1563521 Tubb5 Ctsd Rps17 Pfkfb1 Ltbp4 Adgre5 Pck1 Adi1 Rps3a
Psmb3 Nop53 Cd74 Man1a1 Selenow Pgk1 Fabp1 Cyp3a9 Igfbp2 Osbpl9 Rpl6 Tubb4b Akr7a3 Afg3l2 Insig2 Trim28 Ndufb10 Bzw1 Prlr Cyp2c6 Plk2 Rexo2 Iars1 Cth Stat3
C1qbp Cyp2f4 Atp6ap2 Ppp1r3c Sparc Sccpdh Use1 Eci3 C10h5orf15 Mrps30 Cycs Fem1b Cyb5a Atp5mc3 Mal2 Psmd6 Acsm2 Msmo1 Ctbp1 Glyatl2 Psat1 Slc34a2 Dars1 Lamp2 Uqcrc2
Ephx1 Orm1 Slc40a1 Tmed9 Mgst1 Mst1 Rps10 Pts Ybx1 RGD1561181 Auh Ephx2 Srsf5 Pacc1 Lyve1 Rbis Rack1 Net1 Cavin3 Hprt1 Tpsb2 G0s2 Rps20 Gsta2 Kcna2
Ncln Npm1 Cyp1a2 Btf3 Wbp2 Tagln2 Cyp7a1 Ugdh Fbp1 Slc25a3 Chpt1 Alad Haao Apoe Lifr Prph Akap4 Acy1

Down-regulated or lower (357):
Gbe1, Cela1, Sec11c, Napa, Sephs2, Ugt2b15, Lamtor4, Rab11a, Dus1l, Pxmp2, Cops9, Ddhd1, Gstm1, Gsta3, Mdh2, Plbd1, Sert1, Smad5, Suclg1, Txnip, Abat, Mrpl41, Nnt, Smim14, Zfyve21, Mrps33,
Fdft1, Atp5po, Grpel1, Spp2, Akr1c14, Msrb1, Pon2, Vnn1, Hao2, Uqcc2, Minpp1, Lrp1, Pgap6, RGD1565889, Fcgrt, Cisd1, Itih3, Os9, Park7, Isca2, Rps11, Nit2, Cd1d1, Kdm5b, Emc3,
Srsf11, Mcee, Dnajb9, Pnp, Gstt3, Herpud1, C4bpb, Eef2, RGD1564906, Abcc2, Gls2, Ddc, Fbxw5, Nptxr, Timm23, Rida, Nrep, Nit1, Bet1, Decr1, Nme1, Ca3, Puf60, Sdf4, Acly,
Hmga2, Txn1, Vtn, Serpina3m, Acsl1, Cox14, Kmo, Ninj1, P4hb, Slc25a20, Acat1, Rbm8a, Hrg, Apoc1, Fabp7, Mat1a, Ndufs7, Commd6, Fbxo9, Stac3, St3gal6, Tmem256, Insyn1, Usp18, Taldo1,
Notch2, Pip4p1, Tprg1l, Alb, Sts, Rnaset2, Nedd4, Pbld1, Asic3, Cyp4f6, Otc, Sqor, Pecr, Kynu, Mtarc1, Psmc1, Fcna, Slco2b1, C18h18orf32, Apcs, Cyp2a2, Cbr4, Psma5, Pklr, Hnrnpk,
Snx5, Apoa5, Erp29, Tmed7, Rdh5, Sult1e1, Slc2a2, Gckr, Manf, HSD3B, Mrpl27, Fads2, Acadvl, Atp5mf, Macrod1, Atp5f1c, Acaa2, Serf2, Urah, Nipsnap1, Tspan31, Sec22b, Ca5a, Nt5e, RGD1565157,
Ppif, Chmp5, Cmbl, Hacl1, Ethe1, Ube2l6, Upb1, Retsat, Hsd3b7, Pgrmc1, Cyp2c11, Tm4sf4, Fasn, Babam2, Echdc1, Sdhb, Cpb2, Dhrs1, Bckdhb, Sc5d, Slc22a7, Hsd17b6, Rnase4, Acaa1b, Cox7b,
F10, Cyp17a1, Slc6a13, Cpn1, Psmb9, Tmem50a, Mrps7, Tst, Mrpl15, Tmem97, Serpina10, Tat, Nr1h3, Ctsl, Ctsc, Hsd17b2, Rab38, Khk, C9, Sod1, Timm10, Pfdn5, Acp2, Acadm, Cyp3a18,
Gnpnat1, Serpina3c, Dpys, Ndufb11, Gjb1, C2, Itih4, Hspa5, Sar1b, Gk, Spcs3, Akt1, Pmvk, Dnpep, Banf1, Nudt7, Abcc6, Ldha, Sdf2l1, Gnmt, Dcxr, Cpa1, Glod5, Slc10a1, Slpi,
G6pc1, Slc35b3, Tpt1, Rdh11, Vps51, Mpc1, Vkorc1, Baat, Stat2, Aldh3a2, Dhrs3, Atp5pb, Cstb, Rcl1, Ehhadh, Aifm1, Cyp2c22, SULT1C1, Acox1, Prodh2, Creg1, Oas1k, Hspb3, Psme1, Adora1,
Pon1, Crem, Serpind1, Ahcy, Serp1, Cyp51, Lactb2, Slco1a1, Cd302, Idi1, Adora3, Mrps5, Psma6, Tmem126a, Lamtor1, Lamp1, Tacr1, Fetub, Copb2, Tbca, Vdac2, Mag, Slc19a2, Tmem205, Nubp1,
Gamt, Zfp36l1, Map2k5, Mlycd, Hmgcs1, Uxt, Wfdc2, Sult1a1, Nme2, Xylb, Cdc50a, Cp, Mrps23, Mtch2, Esd, Selenof, Mrps31, Tmbim6, LOC120101643, Csad, Igfbp3, Hadhb, Ftcd, Srd5a1, Gldc,
Agxt2, Ldhal1, Ivd, Fads1, C5l1, Sub1, Glul, Sumo3, Popdc2, Depp1, Ccl6, Fmo1, Canx, Plg, Rarres2, Pex5, Tor1a, Pyroxd2, Stmp1, Snw1, Pttg1ip, Psmb10, Yipf1, Hmg20b, Pabir1,
Ndfip1, C4bpa, Amacr, Uox, Nlgn2, Acsl3, Rbp1, Comt, Ces1c, Me1, Asgr1, Hp, Ndufb8, Txndc15, Pigr, A2m, Nr1h4, Phb2, Tmed10, Aadac, C13h1orf115, Tmem14c, Aif1, Cdo1, Gucy1b2,
Prdx4, Pccb, Acsl4, Chst10, Erlin1, Pah
